Gene set: Mycobacterium tuberculosis GC1237 Macrophage 18hr GSE67427
Species: Homo sapiens
Database: Enrichr library RNA-Seq Disease Gene and Drug Signatures from GEO
Study: GSE67427
Set type: genes differentially expressed between conditions of a GEO RNA-seq study
Resource: http://www.ncbi.nlm.nih.gov/geo/

Up-regulated or higher (498):
MTND4P12, LILRB3, PSTPIP2, ATP13A3, EIF1B, NRIP3, KMO, LAT, CEBPB, HBEGF, MTND1P23, H3-3A, CD86, PDLIM7, RNF13, IRAK3, CCL4L2, PPP1R18, HLX, MAP1LC3A, CD82, SLC2A3, IER3, CTDSP1, LRP12,
TYMP, ARPC3, EML4, ITGB3, SBNO2, CDC37, VEGFA, RUNX1, ITGAX, MAP1LC3B, CSTB, INSIG2, UXS1, MT1G, SQOR, BHLHE40, STING1, SRGN, SERPINB2, SLC49A4, RHOQ, THEMIS2, CCND3, CD274, CREG1,
GMFG, IL2RG, NOTCH3, HIP1, TPI1, PIM3, RSRP1, MCL1, IFNAR1, SPINT2, RAB24, UBB, TRAF3IP2, SDC2, RGCC, B4GALT1, PFDN5, STX4, SLC31A2, GK, S100B, MTF1, ITGA5, RILPL2, ALOX5AP,
NFKBIE, CD300C, TOM1, LRP10, MARCO, MSANTD3, MTRNR2L8, RHOU, RAB20, SRC, RP11-12A2, HCK, TNFSF12-TNFSF13, TP53INP2, PTAFR, SLC7A11, CD55, IL6, MS4A14, TFRC, MYO1G, PNKD, CCL5, PPARD, TGM2,
MT-CO2, CXCL1, PNP, ATP6V1H, C3AR1, RNF19B, OGFRL1, PLIN2, CD63, RALA, CXCL16, VSIR, CTSL, ICAM1, RCAN1, PINK1, GJB2, DUSP5, TNFRSF1B, ASAP1, GLA, MMP8, BNIP3, MT1H, RELB,
MRPS6, CYTH4, DSE, TNFSF13, CXCL5, MXD1, GPSM3, RNASE6, CSF2RA, MOB3B, MMP14, IL2RA, UCP2, MTRNR2L12, NUMB, EIF1, CTSH, METRNL, ANXA1, PLA2G7, MSC, FAM124A, PSMC1, ATF5, EHD1,
PDE4DIP, MT1X, PLP2, RABGEF1, NT5E, CD53, PPBP, VDR, MYL12A, IGFN1, VPS37C, SLC16A10, PPIF, CCL20, SPHK1, S100A10, MT-ND3, AKR1C1, SLC41A2, UPP1, CLEC5A, DDIT4, PLK3, OS9, IL1B,
DTX2, MMP1, CRISPLD2, ZMYND15, ADAMTSL4, PFKFB3, CCL2, GSTO1, ARID5A, MTRNR2L11, ACSL1, TLR2, PNRC1, LPXN, IL4I1, MARCKSL1, IGSF6, CD44, CXCR4, VASP, RIT1, COXFA4L3, IFNGR2, RNF144B, KREMEN1,
IL13RA1, ATOSB, PPP1R15A, AQP9, SLC5A3, SDC4, GRAMD1A, OTUD1, PHLDA1, PGD, NR1H3, MAFF, TNFAIP6, BHLHE41, MYL6, TSC22D1, NFKBIA, RRAS, MT2A, CD40, P4HA2, IRAK2, CYB5R3, TXNIP, N4BP1,
MMP7, SCARF1, ARID5B, PILRA, PLAU, CNIH4, NECTIN2, RGS16, MBOAT7, CCL3L1, GABARAPL1, RAC2, MS4A7, QSOX1, CFLAR, TRAF1, MT-ND4, MT-ATP6, DUSP4, SRXN1, CASP4, RP11-159J3, CA12, TNIP1, CCL22,
CKB, TMBIM1, ADORA2A, LILRA3, CXCL8, BTG2, FYN, COL6A2, SOCS3, IL10RA, PDE4A, SLC43A2, ZNF385A, PCNX1, CHI3L1, SAMSN1, SIRPA, TXN, HMGN2P46, ITGB8, MT1F, UGP2, PTPN12, MTRNR2L10, RNF149,
PLEKHO1, PLIN3, SNX10, SLC9B2, RPL9, SIK3, GADD45G, ZC3H12A, NAMPTP1, MT1E, PSMA6, C1QTNF1, SPTAN1, RHOC, SLAMF8, ITGAV, TM4SF1, LCP2, ARRDC4, CES1, SEC61G, CYP27B1, S100A9, CISH, CTSC,
CALM1, BCL3, TMEM50A, MTRNR2L1, SLAMF7, TREM1, LILRB4, MT-CO3, OSM, NLRP3, GREM1, SLC2A6, ERO1A, GLIPR2, G0S2, SH3BP5, TMSB10, FCER1G, LCP1, VCAN, CD83, CCL3, CCL3L3, SLC3A2, LITAF,
TPST1, ENO2, GAPDH, BTG1, HIF1A, JAML, TNIK, MCEMP1, CXCL6, PLAUR, C1orf122, TNFSF15, CEMIP, MPZL1, ANTXR2, CD48, SERPINE1, SCG5, INHBA, ADIPOR1, CLEC12A, PNPLA6, SLAMF9, COL7A1, KDM6B,
FCGR2B, FCAR, RAB13, ST3GAL1, CLEC4D, SLC16A3, PID1, ARAP1, AKR1B1, EREG, METTL9, UBALD2, SLC11A1, CXCL3, CTSK, IL3RA, OSCAR, TDP2, CSTA, CLEC4E, CSF3, CD300E, NDUFV2, MRC1, H3-3B,
FOSL2, DENND5A, SSR2, SOD2, IDO1, WNT5A, MT1M, MAP2K3, AMPD3, CYRIA, P4HA1, HS3ST3B1, PHF1, NIBAN2, CCL7, FPR1, CYTIP, CDC42EP2, SEMA4B, PLSCR1, WBP2, SMOX, CLEC4A, MT1L, GDI1,
CHST11, TIMP1, RHBDD2, BCL6, POR, MMP19, NDRG1, TPT1, RAI14, KYNU, OLR1, TCIRG1, PTPN1, NDRG2, UBE2D3, SPI1, CD14, ETS2, NR3C1, CCL4, BCL2A1, PDE4B, TNIP3, RIPK2, CSF1,
GPR84, PROCR, CCL13, RNASEK, YPEL5, PMP22, SESN2, PIM1, GPR68, SIPA1L1, CHST2, SAT1, SERPINA1, S100A8, IL7R, PGK1, RAP1B, NABP1, IL1RN, CREM, CCL18, WTAP, GNA15, EPB41L3, PDPN,
LIF, MEI1, CLEC2B, ATP2A3, C5AR1, NAMPT, TMEM115, GRINA, ANPEP, MT-ND6, CDK5RAP2, ADM, ADAMTS14, NINJ1, VMP1, NDP, ST3GAL2, MTRNR2L6, ARRB2, ARLN, SLC25A37, IER5, PTPRE, PTGS2, HSPA6,
AP000769, RNF145, IL1A, DUSP1, IRF7, SH3PXD2B, BEST1, NFKB2, TNFAIP3, AK4, MMP9, DCTN2, TMEM132A, CXCL2, SRA1, GLRX, MTRNR2L4, S100A11, LIMK2, RRAD, FMNL1, FCGR2A, OPTN

Down-regulated or lower (496):
FCGRT, MT-ND5, ATP5MC2, MSR1, RPN1, ADAM9, CNDP2, PLEC, LYZ, PLTP, NPM1, MPEG1, CCT6A, ACP5, RPS5, TTYH3, PTMA, ADCY7, APEX1, ITM2B, PHB1, LIPA, NCF4, RPL36A, RPL10A,
MYO5A, MCM7, ARHGDIB, SRSF2, RNH1, MFSD1, TNS3, GSN, HSPA8, GPX1, HLA-DPB1, OAZ1, YBX1, IFITM3, AP2A2, ITGB2, FCN1, NME2, RPL9P8, LGMN, TRIM28, SH3BGRL3, CD151, AL513122, RPL13,
GNS, AC010970, SLC25A6, TLN1, TUFM, GAL3ST4, TRPM2, NAGK, CD4, TMEM123, TMSB4X, THBD, CSK, HNRNPH1, SLC25A3, KIAA0930, HLA-DPA1, RPL14, RPL19, PREX1, CCT2, RPL35, NOP56, RPL18A, IMPDH2,
DDB1, B2M, ATP5MC3, RPL30, DAB2, FADS2, NDUFV1, TPM3, AHNAK, RCC2, RPL34, PFN1, MYH9, S100A6, TPCN1, PSAP, COMT, ARHGDIA, DDX39B, RPL4, CORO1C, RPS10, CCT7, RPL17, ADORA3,
SLC37A2, SCD, RPS23, ARPC4, TUBA1C, ABI3, RPL37A, RPL5, CCT3, RPL10, LAMP1, GSTP1, MAN2B1, MTND2P28, LASP1, ASAH1, CAMK1, GRB2, APLP2, C3, DAPK1, CAPG, PRNP, HNRNPAB, GPNMB,
FUS, YWHAE, MGLL, MAT2A, PRPF8, SNRNP70, IFIT3, PSME2, HSPD1, PLXNB2, CD74, INPP5D, RPL41, RPS28, ITGB5, HNRNPC, RPS18, KPNB1, GAS7, SAMHD1, TMBIM6, SRSF3, HLA-E, EIF4A1, SCARB2,
CARD9, HNRNPA2B1, HK1, HTRA1, FLNA, EIF5B, TMEM119, HNRNPA3, GNAS, RPL24, SSRP1, EIF4H, RPL32, SERBP1, PRKDC, RPS12, HLA-C, MX1, GAA, NFE2L1, NUCLEOLIN, ANKH, SGPL1, TIMP2, RPL12,
CORO1A, HSP90AB1, PDIA4, SLC43A3, RPS8, MCM5, RPL7, UBA52, CD9, AP1S2, CFL1, APOC1, RPS19, HNRNPK, HEXB, CD99, STAB1, RPL3, MX2, VDAC1, GALM, SLC16A1, RHOA, DHCR24, RPL13A,
OAS3, ATP6AP2, FASN, TUBB, RPL26, ACTG1, RPL36, PIK3AP1, FERMT3, ADAMDEC1, LACC1, RPL27A, C1QA, SELENOP, FCGR3A, IFIT1, PLCB2, PPIA, HMGB1, RPL7A, AP1B1, RPS7, AHCY, DPP7, BLTP2,
RPLP1, HLA-DRB1, TGFBI, RPL37, C6orf62, RNASE1, CSF1R, TSPO, MPP1, RPS17, ADAR, COTL1, SRRM2, HMOX1, RPL8, LSP1, PCNA, RPS21, XRCC6, SPP1, MCM3, PFKL, RPL18, RNF213, EEF2,
CCND1, RPS3, SND1, ZYX, ACTR3, IMPDH1, PARP1, CYFIP1, CCT5, ACTB, CSDE1, EIF3C, ARPC1B, CTSD, ASPH, MMP2, ABHD12, RNF130, RPS15, CAP1, EIF3CL, DNMT1, TUBA1A, SH3KBP1, ALDH2,
RPLP0, ARHGAP4, RPS2, EIF3K, ADAP2, ACTR2, HMGA1, RPS13, CAPZB, STEAP3, NONO, RANGAP1, CTSZ, SIGLEC1, RSAD2, SET, ATP5F1A, PPP1R14B, RAPGEF1, CD81, RPS24, CALM2, AKR1A1, IFI6, SYNGR2,
SLC39A8, MACROH2A1, HNRNPA1, RPS14, SLC25A5, HMGN2, YWHAG, PDXK, CD68, COLGALT1, LMNA, EPHB2, EEF1A1, NUMA1, VASH1, ACLY, RAN, EEF1G, M6PR, RPS20, TKT, EIF3A, IDH1, RPL23, CTSB,
HDLBP, DOCK10, MAFB, HK3, MRC2, ILF3, NCOR2, PRDX1, RPS4X, TMEM109, NCKAP1L, FAU, ERP29, NISCH, EMP3, DBNL, ZMIZ1, RPL27, CYBA, IRAK1, HNRNPF, SORL1, GM2A, CYB561A3, MYOF,
KCNAB2, YWHAH, RPS15A, LAP3, FTL, RPLP2, VAMP8, RACK1, LTBP2, ADAM8, RPL11, RPL29, TYROBP, RAC1, CD36, ATP1A1, CST3, FSCN1, TUBB4B, HLA-B, ANXA2, PDIA6, CYBB, GANAB, PEA15,
CD84, RPL28, PLEKHO2, SCAMP2, RAB5C, CALM3, SLC7A8, PPT1, FPR3, PABPC1, LTA4H, ISG15, RTN4, LY6E, IFI30, RPL23A, RPN2, TXNDC5, LAPTM5, TACC3, SYNCRIP, RPSA, SIGLEC10, EEF1B2, DOCK2,
MYO9B, RPL6, HLA-DRA, ADAM15, OAS2, VSIG4, VIM, PIEZO1, HSPA5, WDR11, C1QC, LRP1, TPD52L2, CLTC, HNRNPU, NPC2, PLXND1, AP2M1, XRCC5, GRK2, CTSS, RPL22, RPS27A, CD163, LHFPL2,
APOE, PA2G4, CALR, ENG, RGL1, LGALS9, RPS16, SERF2, RPL21, MLEC, EIF4G2, PTBP1, H2AZ1, MT-ND2, BST2, LDHB, PLD3, SLCO2B1, FUCA1, RRP7A, BLVRB, RPL15, PGAM1, GDI2, G3BP1,
TAGLN2, ABHD2, UNC93B1, ME2, GLUD1, S100A4, PTPRC, RPS11, GNAI2, HSP90AA1, COX4I1, SRSF7, PPIB, TBC1D9B, EIF5A, ATP5F1B, CANX, CS, DYNC1H1, HLA-DRB5, DHX9, EIF4G1, RPS6, ADA2, HSPA9,
RPL31, MSN, RPS3A, FADS1, IDH2, IGF2R, HLA-A, SEC61A1, GRN, RASSF2, RPS25, EIF3B, ENO1, EEF1D, TMED10, LGALS3BP, TGFB1, KCTD12, STAT1, TUBA1B, NACA
